Organism: Homo sapiens
Source: Harmonizome dataset Tahoe Therapeutics Tahoe 100M Perturbation Atlas
Set type: drug perturbation
Association: gene-drug perturbation associations by differential expression of gene following drug perturbation
Measurement: gene expression by RNA-seq

Increased expression (100):
EGR1, TXNRD1, H1-0, TFPI2, ASH1L, PRRC2C, GPHN, GADD45A, NIPBL, TRIO, NPM1, HNRNPU, SQSTM1, HSP90AB1, ZFR, CALM2, REL, UBC, OGA, AHNAK, CREB5, EEF2, VIM, KDM3A, KLF6,
KLF10, PRKDC, CAVIN1, EIF3A, CLTC, NFKBIA, MKI67, ETS1, CENPF, SDC4, RSRC2, SPAG9, MDM2, SLC2A3, LMNA, PPP1R15A, BZW1, H3-3B, SCAF11, HIVEP2, JUN, RSF1, ANXA2, PPME1, ANLN,
EIF4G2, SF3B1, PPP6R3, CAMTA1, PCLO, LDHA, AFF4, DHX36, EIF5B, COL12A1, NOLC1, DNAJC5, YWHAE, BRIX1, DST, DDX5, HDAC9, PCNX1, BAZ1A, TIGAR, IER3, IPO7, KTN1, PPIG, ZNF292,
CCND2, PHIP, TASOR2, NEDD4L, GOLGA4, H1-10, RBM25, ARHGAP5, BDP1, ANXA5, TOP2A, TNPO1, ENO1, LRPPRC, RSL1D1, TPX2, EEF1A1, PREPL, MATR3, PLCB4, PRPF40A, TEAD1, IL6ST, PIP5K1A, TOP1

Decreased expression (100):
ITPR2 THSD4 RAD51B GAPDH IMMP2L GRAMD1B AKAP12 AGAP1 ZBTB20 ATXN1 AFF3 YBX3 MCL1 ERO1A MTHFD1L ZCCHC7 EIF4G3 VCL HMGA2 DOCK5 INTS6 SHANK2 KCNMA1 TANC2 POTEF
SUPT3H EXOC4 TBC1D5 CSGALNACT1 SLC38A2 WNT2B GFPT1 BABAM2 WWOX MBD5 NABP1 ERC1 MDGA2 EIF2AK2 SCD NTSR1 PDE10A RABGAP1L EGFR TMSB10 RIMS2 BCAS3 SHC1 IGF1R ATP11A
VMP1 OSMR PYGL RNF213 EXOC6B PRH1 ITGB1 PDLIM5 SMYD3 RERE SPIDR TAPBP PITPNC1 ACTN1 EHBP1 ZSWIM6 SDK1 N4BP2L2 USP34 GBE1 LPP ATG7 TMBIM6 SYNE2 KIAA1328
HSPA5 BBS9 ARB2A RRM2 WWTR1 PARD3 ATP2A2 CDK13 GNB1 COPA HELZ2 HSP90AA1 PATJ PRELID2 PTPRF TBC1D22A TNRC6B RSU1 AEBP2 FMNL2 VPS13B P4HB BNIP3L NEK10 HERC4

Set: Harringtonine_NCI-H23
Harringtonine perturbation in NCI-H23 cell line (Tahoe Therapeutics)
